Muscular Dystrophy C0026850 mouse GSE2629 sample 18
Mus musculus, Enrichr library Disease Perturbations from GEO

Study: GSE2629
Set type: genes differentially expressed in disease samples or models against controls
Resource: http://www.ncbi.nlm.nih.gov/geo/

Up-regulated or higher (309):
Casq1, Fkbp1a, Sdhc, Calu, Anxa2, Tfrc, Fbn1, Selenof, Gng5, Ptms, Psmb8, Gas1, Cox6a1, Dynll1, H2-Eb1, Rtn2, Snrp1c-ps2, Cavin1, Fn1, Ctnnb1, Col5a1, Lgals1, C1qb, Sypl1, Jund,
Ppia, Atp6v0c, Wbp1, Tuba1b, Islr, Sfrp4, H2-K2, Slc37a4, Rack1, Rpl8, Rarres2, Sh3bgrl, Dnaja1, Oaz1-ps, Rps11, Ndufab1, H2ac6, S100a11, Ltbp4, Ifitm3, Tubb5, Calm2, Tspo, Rpl27a-ps4, Ctsk,
Cyc1, Nr4a1, Cd74, Pgam2, Tmem176b, Tmem119, Ogn, Uqcr11, Uqcrc1, Sypl2, Ddah2, Gnai2, Tpm4, Vkorc1, Ndn, Fndc1, Tagln2, Tmod3, B2m, Kdelr3, Gpd1, S100a6, Ran, Cavin3, Ifi27,
Aamdc, Ca3, Tmed3, Mpp1, Ank1, Acaa2, C1qc, Ppib, Sumo3, Cnn3, Hnrnph1, Timm13, Col15a1, Tmsb4x, Krtcap2, Rrbp1, Actb, Cfd, Rps23, Eno3, Ly6a, Hbb-b2, Col6a3, Rpl7a, S100a10,
Eln, Rcn1, Mfap5, Sec61b, C1qa, Rflnb, App, Col3a1, Nutf2, Rpl6, Snu13, Scn1b, Rnf11, Sgk1, Bpgm, Sar1a, Col6a1, Ndufb10, Hspa5, Col1a2, Rpl37, Lyz2, Slc25a25, Vamp5, Ccnd3,
Mrpl23, Pgm2, Surf4, Ccl9, Ak1, Fos, Mrfap1, Sprr1b, Itm2c, Cd81, Btg2, Mkrn1, Crip1, Srsf2, Scx, Acta2, Col6a2, Sparc, Htra1, Dcn, Arhgdia, Rhob, Gimap4, Rsrp1, Myl2,
Kctd12, Rps3, Rps3a1, Morf4l2, Bsg, Atox1, Anxa1, H2-K1, Mb, Crtap, Ywhaz, Rpl3, Tram1, Smoc2, Rps5, Alas2, S100a4, Mcrip1, Mrpl18, Ftl1-ps2, Tceal9, Ndufc1, Gsn, Col1a1, Peg3,
Ptma, Actr3, Ostc, Meg3, Dstn, Hmgn2-ps1, Rpl13, Itm2a, Smyd1, Acp5, Elob, Atp5c1-ps, Laptm4a, Pcolce, Rps26, Ap1s1, Serpinh1, Gcdh, Eef1a2, Ccn3, Epn1, Anxa5, U2af2, Spp1, H2az1,
Snx3, Fscn1, Serping1, Snrpb, Pabpc1, Emp1, Fkbp9, Akr1a1, Tpt1, Dbi, Arhgdib, Anapc5, Cd164, H2-D1, Snca, Nrep, Anxa3, Rac1, Hbb-b1, Il11ra3, Lum, Tradd, Polr2m, Limk1, Prdx5,
Ywhaq, Actg2, Serpinf1, Dusp1, Tnnc1, Col5a2, Plac9, Hba-ps3, Myadm, Cilp2, Igsf10, Hba-a1, Eef1a1, Bgn, Rps16-ps2, Igfbp6, Marcks, Prkar1a, Actg1, Cbfb, Tmsb10, H3f3b, Rpsa-ps10, Ppic, Actc1,
Slc25a39, Igf2, Gm11353, Tpi1, Rpl41, Postn, Arf4, Sec61a1, Cfl1, Rps2, Angptl2, Mat2a, Mprip, Hspa8, Mmp13, H19, Itm2b, Ndufb9, Qdpr, Micos10, Cox7a2, Arpc2, Fstl1, Rpl21, Tuba1c,
Ctss, Ly6e, Basp1, Rpl10, Isca1, Maged1, Erh, Fmod, Bglap2, Tra2b, Tent5c, Cdc42, Csnk1g2, Ppp2r5a, Adss1, Tuba1a, Calm1, Chchd10, Sfrp2, Gja1, Hmgn1, Hsp90b1, Atp5if1, Bnip3l, Cd99,
H2-Q7, Dpt, Pip4k2c, Uqcc1, Ugdh, Dap, Serp1, Rnf141, H2-Aa

Down-regulated or lower (291):
Acadl, Acadm, Aco2, Acta1, Actn3, Acyp1, Adsl, Agl, AI314180, Aldh1a1, Aldoa, Amot, Ank, Ank3, Ankrd1, Ankrd2, Anxa11, Arfgap2, Arl6ip5, Art1, Art3, Atf4, Atl2, Atp1a2, Atp2a1,
Atp5f1a, Atp5f1c, Atp5pf, Bag3, BC004004, BC094435, Bnip3, Ca14, Cab39, Cav3, Cdo1, Cebpd, Cited2, Ckm, Ckmt2, Clip1, Cnbp, Cog6, Cops5, Coq10a, Cox5b, Cox6a2, Cox6c, Cox7b, Cox7c,
Cryab, Cs, Csnk1a1, Csrp3, Cst3, Ctsd, Ctsl, Cul1, Cul3, Cyp2c39, Cyp2e1, Cystm1, Dpep1, Dpm1, Dscaml1, Dym, Dyrk1a, Echs1, Eci1, Eif1, Eif3j1, Eif4ebp1, Eif4g3, Etfa, Etfdh,
Fdft1, Fem1a, Fh1, Fhl1, Fkbp5, Fmo1, Fzd4, G0s2, Gapdh, Gbe1, Glrx3, Gm10221, Gm15772, GM19491, GM19558, Gm6570, Gpc1, Gpi1, Gpx3, Gucd1, Gyg1, Gys1, H2af-ps2, H3c14, Hibadh,
Hk1, Hk2, Hsd17b10, Hsp90ab1, Hspa9, Hspb2, Hspb8, Idh3g, Igfbp3, Ighv7-2, Inmt, Klf9, Kpna1, Kpna3, Ldb3, Dld, Lmo7, LOC674800, Lpin1, Lpl, Lrrc58, Map1lc3a, Map1lc3b, Map2k3, Mapk12,
Marchf5, Marchf6, Marchf7, Mbnl1, Mdh2, Mef2c, Mef2d, Mgp, Mgst1, Mgst3, Mknk2, Mlf1, Mlycd, Morf4l1, Mpc2, Pfn2, Mrpl30, Msrb1, Mt1, Mt2, Mtch2, Mtdh, Mybph, Myf6, Myh1,
Myh4, Myl1, Myl12a, Mylpf, Myom1, Myoz1, Nampt, Ndrg2, Ndufa13, Ndufa2, Ndufa5, Ndufa6, Ndufa9, Ndufb11, Ndufb5, Ndufs1, Ndufs2, Ndufv2, Nipsnap2, Nnt, Nop10, Npc1, Nrap, Nucleolin, Ociad1,
Ogdh, Paip2b, Park7, Pcbp2, Pde4dip, Pdha1, Pdhb, Pdk4, Pdlim3, Pfkfb1, Pfkm, Pgk1, Phka1, Phlda3, Pkia, Pkm, Pla2g12a, Plin4, Pnpla2, Pomp, Ppp1cb, Pptc7, Prdx1, Prdx3, Prdx6,
Prnp, Prpf19, Psma1, Psma2, Psma3, Psma4, Psma5, Psma6, Psma7, Psmb1, Psmb3, Psmb4, Psmb7, Psmc1, Psmc2, Psmc3, Psmc6, Psmd1, Psmd11, Psmd12, Psmd14, Psmd4, Psmd6, Psmd7, Psmd8,
Psme4, Ptp4a1, Ptp4a3, Pvalb, Pygm, Rab10, Rab12, Rab7, Rbm3, Rcan1, Retreg1, Rgcc, Rnf10, Rpl22l1, Rpl34, Rps15a, Rps18-ps6, Rps24, Rps27rt, Rps6, Ryr1, Sar1b, Schip1, Serinc3, Serpinb6a,
Sgca, Sgcg, Skp1, Slc12a2, Slc2a4, Slc38a4, Snrpd3, Snta1, Sqstm1, Sucla2, Sun2, Taf9-ps, Tango2, Tax1bp1, Timm23, Timp3, Tnnt3, Trp53inp2, Twf2, Txn1, Ubb, Ubc, Ube2g1, Ubl3, Ubr3,
Ubxn4, Uck2, Ugp2, Uqcrb, Uqcrc2, Uqcrh, Uqcrq, Vcp, Vdac3, Vmp1, Xirp1, Xist, Ybx3, Ywhag, Zfand5, Zwint
